Tumor promoting and suppressing genes in SCC-13
Homo sapiens, BioGRID ORCS

Cells: SCC-13 (Squamous cell carcinoma cell line)
Setup: Implantation to Mouse Model, 2 Months
Phenotype: tumorigenicity
Library: CRISPRn targeted library of gene enriched in cSCC tumor subpopulations (Khavari, 2020) (CRISPRn, knockout, Cas9)
Format: in vivo, positive and negative selection
Genes scored: 327
Analysis: STARS
Hit criterion: Score.3 (FDR) < 0.05
Study: Ji AL (2020), PMID 32579974

Hits (16):
- CDKN2B (cyclin dependent kinase inhibitor 2B): STARS Score 11.8
- DUT (deoxyuridine triphosphatase): STARS Score 8.18
- DNMT1 (DNA methyltransferase 1): STARS Score 6.64
- DNAJC9 (DnaJ heat shock protein family (Hsp40) member C9): STARS Score 6.49
- PABPC1 (poly(A) binding protein cytoplasmic 1): STARS Score 5.62
- CCNB1 (cyclin B1): STARS Score 5.5
- JUNB (JunB proto-oncogene, AP-1 transcription factor subunit): STARS Score 5.38
- EGFR (epidermal growth factor receptor): STARS Score 4.48
- CCND2 (cyclin D2): STARS Score 3.94
- SFN (stratifin): STARS Score 3.77
- PFN1 (profilin 1): STARS Score 3.67
- GINS2 (GINS complex subunit 2): STARS Score 3.6
- MCM3 (minichromosome maintenance complex component 3): STARS Score 3.51
- ARPC2 (actin related protein 2/3 complex subunit 2): STARS Score 3.5
- USF2 (upstream transcription factor 2, c-fos interacting): STARS Score 3.48
- YBX1 (Y-box binding protein 1): STARS Score 3.39
